Organism: Homo sapiens
Source: Harmonizome dataset LINCS L1000 CMAP Chemical Perturbation Consensus Signatures
Set type: small molecule perturbation
Association: gene-small molecule associations by differential expression of gene following small molecule perturbation
Measurement: gene expression by L1000 assay

Increased expression (241):
LGI2, ARL4A, AIP, FCMR, SLC27A5, DLX5, CFHR5, AQP9, PTK7, HPR, QRSL1, PON1, DHPS, F2, NDUFV2, ITIH1, RBM4, CMPK1, F11, ASGR2, COQ3, GPM6A, SLC36A1, C4BPB, IGFBP3,
F5, CBLIF, VAX2, CBX8, DUSP9, MTSS1, CYP2E1, CCS, SIM2, AGXT, PSMC6, APCS, IBSP, GPR132, H1-2, SLC11A1, C8G, IL10RB, MRPS10, KCNF1, THOC1, MMP19, RAB40C, KIF26B, TWF2,
FGB, DYNC1I1, NOTCH4, GFI1, YJU2B, TMEM168, EMILIN1, PPIG, CTLA4, CFHR4, ASGR1, KIF25, KNG1, SERPINA4, KLHDC3, VTN, FUT1, CR1, SNX2, UBE2I, EFNA3, ORM1, F9, ATXN7L1, TNFRSF4,
EDN2, DGKA, C8B, CCL16, APOC3, YIPF2, HSPB3, SLC12A5, NXPH3, CYP4F3, SLC6A11, PHEX, KLHDC2, FGGY, RNF141, GTF2A1, LUC7L, CPN2, STAMBP, EXOSC9, MUC6, ULBP2, E2F1, ZC2HC1A, RHBG,
THBS1, TLX3, NADK, PPP6R2, ITIH3, SERPINC1, TRAF4, MASP1, DUSP2, TFAP2A, SEC23A, EFHC1, CYP2D7, GMFG, AUP1, VCPKMT, F12, ANGPTL8, GJA3, RAG1, G0S2, KRT24, RGCC, KCNE2, PAX9,
PMS2P4, NRG1, PDYN, ZNF226, PYCR3, STXBP5L, DECR1, OSBPL2, AHSG, DUSP21, CCDC177, TM4SF5, RUSF1, LARP7, B4GAT1, CCK, PTGS2, LIPF, PGPEP1, TNFRSF1B, TMEM134, FKBP14, LOX, TDO2, ANXA10,
CHCHD2, ICOS, TIPRL, SLC17A7, ARF5, MTSS2, ATP2B2, VAPB, VSNL1, PDCD1, GFUS, CACNA1C, SCRG1, HOXD10, DLK2, UBE2E3, CLDN7, AKR1C4, NDRG2, MEST, HNMT, PLG, S1PR4, TAGLN3, CLSPN,
S100G, ALB, PLEKHA2, CYP2C18, S100A4, DCAF15, HAO1, SNAI2, CXCR5, WDR62, MXD3, ADK, CCDC134, CRP, CYTH2, CLEC7A, APOH, EXOSC8, ANG, H2AC18, PKD1, CEND1, CPB2, CFHR2, FGF5,
POGLUT2, FAAP24, ADAMTS2, COPS4, COLEC11, SAA4, RUBCNL, C17orf75, AMBP, WTAP, CAPZA2, BMP8A, GPX7, CD36, COMP, SERPINA7, CARD14, DLX6, KCNN4, TFF2, RS1, DGKB, NFIX, HABP2, TMSB10,
SERPINA10, FGF7, MAT1A, MMP14, TAF1C, RALYL, ETNPPL, COX7A1, HP, C8A, RNF7, FPR1, GRK2, LMTK2, LRRC49, ATP4B

Decreased expression (214):
PIP4K2A, KAT7, ANKRD28, USP9X, EPB41L3, PSIP1, VCL, BPTF, POLA1, CELF2, SEC31B, KIF16B, SPTLC2, CTPS2, PPP1R14D, NSD2, EFNB2, AHCYL2, FSTL1, PTER, CD207, GPATCH8, USP12P1, FZD4, MYOF,
RBPMS, ATXN7, PLIN2, SLC17A1, HSPA12A, INPP4A, STS, ADAMTS1, SSH1, SETD3, CREB5, COX15, SQSTM1, SACS, CLIP1, SPEN, LAS1L, NXPE3, NUP98, OPTN, TMCC1, TBXT, CDH6, TNIK, SERPINB9,
MED13, PTEN, STAU1, GNAQ, KCTD14, PPP3CC, TRIM24, SLC39A8, JCHAIN, RAB38, MFHAS1, AP3D1, PTCH1, CSTF2, USP6NL, RUSC1, INTS9, PTK2, SAMD4A, CTNNAL1, KHDRBS3, KDM5A, PARD3, CHD7, URB2,
CYBB, RPS6KA3, NEK9, UBAP2, PPME1, TNKS, MVB12B, PSG7, TNFSF12, HLA-DQB2, EPS15, TRIO, RFTN1, ERCC6L, ADIPOR2, EGOT, BTG2-DT, LTA4H, ZFYVE26, TMEM164, ACE2, ACP6, PARM1, MTCH1, RNF220,
PMEL, LGALS3BP, FASLG, BRD7P3, C2CD3, ANOS1, HNRNPAB, MX2, IFI44L, DGCR5, SAP30L-AS1, ZNF208, HLA-DQA1, KRT38, INPP4B, TEK, TDRD7, KIF2A, OVGP1, RPL23AP32, ABLIM1, EVC, MYH10, RAPGEF2, EDNRB,
PRKCQ, NDNF, XPO7, CPEB1, PUDP, GUCY1A2, M6PR, GNRH1, OGG1, ERC1, FAM168A, TBC1D9B, STAT1, SLAMF1, TACC2, CISH, BHLHE40, SORL1, RPRD2, RNF44, HYDIN, PARP4, NUDT7, VIM, TNIP2,
LRRK1, ATM, HMGA2, SLC45A2, KLHL3, PLEKHA5, NOP2, USP24, TBX3, C8orf44, ATXN2, MDN1, KCNJ14, FAM13B, DRD3, MAP4, CRTC3, GALC, AGMAT, PLCE1, RNGTT, ANXA2P2, KIF13B, AIFM1, TMEM147,
ARL2, MTHFD1, MBNL2, PLOD3, PRKX, BABAM2, TTC28, PPP2R2A, GNA11, PTTG1IP, SEC14L5, ATP2B4, ITGA4, RHOBTB2, TOX, MINDY3, RPA4, DNMT3B, LARP4B, SRPK1, TRIM8, TPCN1, PLEK, SETD4, TMPRSS15,
ZRSR2, MTM1, MX1, ZSCAN32, CUTA, MKNK2, ATP8A1, CDC14A, NRIP1, PTP4A2, KCNMB4, ABHD6, HOXB5, RAP2B

Gene list: BRD-K89724519
